Organism: Homo sapiens
Source: Enrichr library RummaGEO DrugPerturbations 2025
Set type: genes differentially expressed after treatment with a drug or compound
Resource: https://rummageo.com/

Up-regulated or higher (314):
AARSD1, ABHD5, ACBD5, ACRBP, ADNP2, AGBL5, AGXT, ALKBH4, ALS2, AMACR, AMMECR1L, ANAPC7, ANGEL2, AP3M2, AP4E1, AREG, ARFIP2, ARHGAP28, ARHGEF39, ARIH2, ARK2N, ARMC1, ATP6AP2, ATP6V1B2, ATXN1L,
BAG5, BAZ2A, BCCIP, BCL11B, BPHL, BRD8, BTN2A1, BUD13, C14orf93, C1orf52, C22orf39, C3orf62, C6orf62, CACNA1D, CAMLG, CCDC47, CCDC62, CCDC90B, CCDC97, CCNL2, CDC20, CDC23, CEP76, CGRRF1, CHMP2B,
CIROZ, CKS2, CNN1, COIL, COLEC12, COPS4, COPS7B, COQ10A, COX18, CRK, CYSTM1, DBR1, DDB1, DDI2, DDX20, DDX55, DEGS1, DGKE, DLAT, DNAAF1, DNAJC14, DNTTIP2, DPF2, DYNC1LI2, E2F6,
EID2, EIF2S1, EIF5, ELF5, ELMOD3, ELOF1, EMC3, ENY2, ERAL1, ERVFRD-1, ERVV-2, EXOC1, EXOC8, F11R, FAM110D, FAM161B, FAM53C, FAM76B, FAM91A1, FBXO8, FFAR4, FHIP1B, G3BP2, GADD45B, GCNT7,
GEMIN2, GEMIN6, GHR, GNS, GPALPP1, GPN2, GPR179, GRPEL1, GTF2B, GTF3C3, H2AC11, H2BC11, H2BC13, H2BC17, H2BC3, H2BC4, H2BC9, H3C7, H4C15, HARS1, HAUS3, HEXIM1, HINT3, HPS5, HSPA2,
HSPE1-MOB4, ICE2, IER5L, IFIH1, IREB2, ISOC1, KCND3, KIF20A, KIF3A, KIFBP, KLHL11, KLHL12, KLHL15, KLHL9, KLK10, KPNA2, LAMP1, LRR1, LRRC59, MAFG, MARCKSL1, MASTL, MCM4, MCOLN1, MEA1,
MED12, MED17, MED28, MFAP3, MIS12, MKNK1, MMADHC, MRPL40, MRPL41, MRPL46, MSL1, MTERF1, MTIF3, MTO1, MYL10, MYO1A, NAGK, NDUFAF7, NFS1, NFYA, NPHP3, NRARP, NRDE2, NSMCE3, NT5C1B-RDH14,
NUP54, NXF1, OIP5, OR2B2, OSER1, OTOG, OTUD3, PAAF1, PCGF1, PCNA, PDCD11, PDE12, PIP5K1A, PLEKHM1, PLK2, PMAIP1, PNLDC1, PNPLA8, POLG2, POLR2A, POPDC2, PPIP5K1, PPM1D, PPP1R15B, PPP2CB,
PRMT9, PRPF3, PSMA5, PSMC2, PSMD10, RAMAC, RBBP5, RBMXL1, RC3H2, RCHY1, RDH11, RFC5, RFT1, RGS16, RHBDD2, RHPN2, RNASE7, RND1, RPA3, RPAIN, RPS27L, RPUSD2, RRAGC, RRP36, RTL10,
S100A7A, SACK1D, SCIMP, SCPEP1, SCYL3, SDE2, SEC22A, SEC22C, SEC23A, SENP2, SEPSECS, SERPINB12, SIGLEC8, SLC25A44, SLC26A2, SLC35E3, SLC5A6, SMARCD1, SMARCE1, SMCO3, SMCR8, SMIM11, SMIM12, SMU1, SNIP1,
SPIRE2, SPTY2D1, SRRD, SRRT, STRC, SUCLG1, SUGP1, SUPV3L1, TAF9, TCEANC, TFRC, TIMM21, TMEM139, TMEM167B, TMEM265, TMPPE, TNFRSF10D, TNFSF9, TOP1, TOPORS, TP53INP1, TPRG1L, TRIAP1, TRIM37, TSACC,
TSC22D2, TSPYL1, TSPYL2, TSR2, UBE2B, UGT2B10, UROS, USP38, USP39, UTP3, UTP6, VMA22, VPS11, VPS26C, WDR45B, WDSUB1, XPO1, ZBTB21, ZBTB34, ZDHHC7, ZFYVE26, ZKSCAN5, ZNF136, ZNF14, ZNF18,
ZNF197, ZNF317, ZNF398, ZNF410, ZNF426, ZNF430, ZNF442, ZNF540, ZNF706, ZNF778, ZNHIT3, ZPR1, ZSCAN25, ZXDA

Down-regulated or lower (865):
AAK1 AARS1 ABAT ABCA10 ABCC4 ABCC5 ABHD2 ABI2 ABL2 ABLIM1 ABTB3 ACACA ACAP2 ACBD6 ACTN1 ADAD1 ADAM10 ADAMTSL1 ADARB1 ADD3 AFG1L AGO3 AGPAT4 AGTPBP1 AHCYL2
AK5 AKAP13 AKAP7 AKR1C8 AKT3 ALCAM ALG8 AMMECR1 AMN ANKH ANKIB1 ANKRD12 ANKRD36 ANKRD36C ANKRD44 ANKS1A ANO10 ANO6 ANXA9 AOPEP APBB1IP APP APPL2 ARB2A ARFGEF1
ARFIP1 ARHGAP10 ARHGAP18 ARHGAP26 ARHGDIB ARHGEF12 ARHGEF26 ARHGEF6 ARHGEF9 ARID1B ARL10 ARL15 ARRDC5 ASAP1 ASXL2 ATG2B ATIC ATM ATP10A ATP11A ATP11B ATP11C ATP8A1 ATP9B ATRN
ATRX AWAT2 B3GAT2 B3GLCT B3GNT5 BABAM2 BACH2 BAZ1A BBS9 BBX BCAS3 BCKDHB BCL11B BCO2 BDH1 BIN2 BIRC6 BLTP1 BMAL1 BMPR2 BNIP5 BRAF BRD4 BRWD3 BTBD9
BTLA BTRC C12orf60 C13orf46 C1QTNF3 C20orf202 C2CD5 CA3 CAMK1D CAMK2D CAMK4 CAPN3 CARMIL3 CASK CASP6 CATSPER4 CCNY CD226 CD247 CD28 CD2AP CD44 CD96 CDC123 CDH23
CDK19 CDK5RAP2 CDK6 CDRT15 CDRT4 CDYL2 CELF2 CEMIP CEP350 CERS6 CFAP100 CFAP44 CHD1L CHD6 CHRNA10 CLASP1 CLCN3 CLCN5 CLDN24 CLEC16A CLEC18B CLIC5 CLYBL CMIP CNNM2
CNOT6L COG5 COL4A4 COL5A2 COMMD10 COPG2 CPLX2 CPNE6 CR1 CRACR2A CREB3L2 CROCC2 CRTC3 CRYBG3 CSGALNACT1 CTAGE6 CTNNA1 CUX1 CYP2A6 CYP2F1 DBN1 DCAF5 DDHD1 DDR2 DENND1A
DENND1B DENND4C DENND5A DEPTOR DEUP1 DGKD DGKH DHFR DIAPH2 DIP2B DIS3L2 DISC1 DMXL1 DNAAF3 DNAAF9 DNAH6 DNAJC1 DNM3 DNMBP DOCK10 DOCK11 DOCK2 DOCK8 DOCK9 DPY19L3
DPYD DTNB DTWD2 DYM DYRK2 E2F3 EARS2 ECPAS EDAR EHBP1 EIF3H ELMO1 EML4 EML5 EMP1 ENOX2 EOGT EPB41 EPB41L2 EPS15 ERC1 ESYT2 ETS1 ETV6 EXOC2
EXOC4 EXOC6B FAF1 FAM117A FAM117B FAM120A FAM120C FAM151A FAM168A FAM184A FAM219A FAM227B FAT2 FBXL17 FBXL20 FCMR FIBCD1 FKBP5 FLII FMO5 FNBP1 FNDC3B FOCAD FOXJ3 FOXN3
FOXN4 FOXO1 FOXO3 FRYL FTO FYB1 FYCO1 FYN GALK2 GALM GALNT1 GALNT15 GALNT8 GAPVD1 GBE1 GDI2 GIMAP1 GIMAP2 GIMAP5 GLG1 GMDS GMPPA GMPR GMPS GNAO1
GNAQ GNB1 GNG2 GNRHR GOLM2 GPD2 GPHN GPR143 GPR156 GPR82 GRAP2 GRIN2C GRK3 GRK5 GSAP GSK3B GUCA2A GVQW3 GYPC GYS1 HDHD2 HECTD4 HERC3 HERPUD1 HGD
HIGD1A HIPK2 HIPK3 HIVEP2 HIVEP3 HKDC1 HLTF HM13 HMBOX1 HMCN1 HNRNPA1 HNRNPUL1 HOOK1 HOOK3 HS2ST1 HSD17B12 HUWE1 HYCC1 IDE IFNL1 IGBP1 IGFL3 IGSF1 IKZF1 IL13RA1
IL17RA IL20RB IL24 IL32 IL4R IL6ST IL7R IMPG2 INPP4A INPP4B IPO5 IQGAP2 ITGA4 ITGB7 ITK ITPR1 ITPR2 ITPR3 ITSN2 JAK1 JARID2 JAZF1 KAT2B KATNAL2 KCNA1
KCNAB3 KCNH8 KCNJ1 KCNQ1 KCNS1 KCNV2 KDM4C KDM7A KIAA1328 KIAA1614 KIF1B KIF21A KIF26B KIF2A KLF12 KLF3 KLF9 KLHL29 KLHL3 KLHL42 KMT2C KRCC1 LCOR LCORL LDLRAD4
LHPP LMBR1 LOC102724560 LPCAT4 LPP LRBA LRFN1 LRRC1 LRRC28 LRRC8C LY9 LYG1 LYRM4 MAB21L1 MACF1 MAGEF1 MAGI3 MAML2 MAN1A2 MAN2A1 MANEAL MAP2K6 MAP3K1 MAP3K2 MAP4
MAP4K4 MAPKAP1 MARCHF3 MAST2 MBNL2 MBNL3 MCF2L MCF2L2 MCTP2 MCU MCUB MDGA1 MDN1 MECP2 MED13L MEF2A METAP1 METTL21C MGAT4A MGAT5 MICU1 MINAR1 MINDY1 MKLN1 MLANA
MLLT3 MLXIP MMAB MMP28 MOB1B MPP7 MPV17L MSI2 MSN MTA3 MTAP MTDH MTHFD1L MYC MYCBP2 MYO1D MYO9A NBEA NBEAL1 NBPF10 NBPF19 NBPF20 NBPF8 NCK2 NCKAP1L
NCOA1 NCOA2 NCOA3 NCOR2 NDE1 NEB NECTIN2 NEDD9 NEK7 NELL2 NEUROD2 NIN NIPAL2 NIPBL NLRC3 NOTCH2NLC NPPA NR6A1 NRDC NSMCE1 NT5C2 NT5DC1 NT5E NTNG2 NUAK2
NUBPL NUDT16 NUDT3 NUMB NUP93 OLA1 OR2A12 OSBPL3 OSBPL8 OTULINL OVOL2 OXCT1 OXNAD1 P2RX4 P2RY8 PABPC1 PACS1 PAG1 PALM2AKAP2 PALS2 PAN3 PAPLN PARP4 PATJ PCCB
PCNX1 PCSK1 PCSK7 PDE3B PDE7A PDIA6 PDK3 PDLIM5 PDS5A PEAK1 PELI2 PEX14 PGM2L1 PHACTR2 PHIP PHKB PHLPP1 PIGK PIK3CB PIK3R1 PIP4K2A PITPNC1 PIWIL4 PKN2 PKP4
PLAC9 PLCL1 PLXNA2 PLXNC1 PMEPA1 POLR3E POU2F1 POU5F1B PPARD PPARGC1B PPP1R12A PPP1R12B PPP1R13B PPP2R2B PPP2R5C PPP2R5E PPP3CA PPP3R1 PPP4R1 PPP6R3 PRG2 PRKACB PRKAG2 PRKCA PRKCB
PRKCH PRKCQ PRKDC PRKN PRR33 PRSS37 PRSS51 PTBP3 PTDSS1 PTPRA PTPRC PTPRJ PTX3 PUM1 PUM2 PUS7 PXDN PYCARD PYCR1 PYDC5 QKI QRICH2 QTMAN R3HDM2 RAB37
RAB38 RAD51B RALGAPA1 RALGAPA2 RALGPS1 RALGPS2 RAP1GAP2 RAP1GDS1 RAPGEF2 RAPGEF6 RASA2 RASA3 RASGRF2 RBFA RBM19 RBMS1 RBMX RCAN1 RCAN3 RCSD1 RECK RERE RFFL RFTN1 RFX3
RFX8 RGS10 RGS19 RHBDD1 RHOH RICTOR RIPOR2 RNF125 RNF157 RNF213 RNF214 RNF216 RNF222 RNF32 ROCK2 ROPN1L RORA RPP40 RPS6KA3 RPS6KA5 RYR3 SAMD12 SARAF SCAI SCAMP1
SCAPER SCFD2 SCMH1 SCML4 SEL1L3 SELL SEMA4D SEMA6A SENP7 SEPTIN11 SERINC5 SERPINE3 SF1 SFTPC SGPP2 SH2B3 SH3BGRL SH3KBP1 SHISA3 SHISAL2A SIDT1 SIK3 SIPA1L1 SIPA1L3 SKAP1
SKAP2 SLAMF6 SLC16A7 SLC23A1 SLC27A3 SLC2A13 SLC35D2 SLC38A1 SLC38A2 SLC39A10 SLC39A11 SLC43A1 SLC44A1 SLC4A5 SLC6A16 SLC6A4 SLC6A9 SLC71A1 SLC9A7 SLC9A9 SLCO3A1 SLMAP SMAP2 SMARCA2 SMARCC1
SMYD2 SMYD3 SND1 SNORC SNTB1 SNTB2 SNX29 SNX30 SORL1 SOS2 SP8 SPAG9 SPDEF SPECC1L SPIDR SPIRE1 SPOPL SPTBN1 SRGAP2B SRGAP2C SRPK2 SSBP2 SSH2 ST3GAL1 ST6GAL1
ST8SIA4 STAC3 STAMBPL1 STARD13 STAU2 STIM1 STIM2 STK17B STK39 STK4 STRBP STT3B STX16 STX18 STXBP5 SUCLG2 SULF2 SULT1B1 SVIL SYNE2 SYNE3 SYNJ2 SYNRG SYT2 TAF4
TANC2 TAOK1 TAOK3 TAS2R13 TBC1D1 TBC1D21 TBC1D5 TBCA TBCEL-TECTA TBL1X TBL1XR1 TCF12 TCF7 TCP11L2 TDRD3 TEC TENM1 TESPA1 TFDP2 TGFBR1 TGFBR2 TGM4 THBS4 THNSL1 TIMD4
TIRAP TLE4 TLK1 TMED10 TMED3 TMEM131 TMEM131L TMEM135 TMEM154 TMEM163 TMEM164 TMEM181 TMEM245 TMEM272 TMEM39B TMPRSS11D TMTC2 TNFAIP8 TNFSF13 TNIK TNKS TNRC6B TOM1L2 TOP6BL TOX4
TP53I11 TPM4 TRABD2A TRAF3IP3 TRAF5 TRAK1 TRHR TRIB3 TRIM17 TRIM44 TRIP12 TRPA1 TRPV1 TRRAP TSHZ2 TSHZ3 TSPAN18 TSPAN5 TTBK2 TTC13 TTC17 TTC3 TTC39B TTC39C TTLL11
TULP4 TXK TXNIP UBA6 UBAC2 UBAP1L UBASH3A UBASH3B UBE4B UBR2 UBR3 UBR5 UCK2 UCP2 UCP3 USO1 USP24 USP32 USP34 USP46 VAV2 VAV3 VCL VEPH1 VIM
VPS13A VPS13B VPS13C VPS13D VPS41 VWA8 WDR12 WNT4 WWC2 WWP1 XPR1 XRN1 XYLT1 YEATS2 ZBTB16 ZBTB20 ZBTB37 ZBTB44 ZC3H12B ZCWPW2 ZDHHC20 ZEB1 ZFAND3 ZFP36L2 ZHX3
ZMAT1 ZMIZ1 ZMYM4 ZMYND11 ZNF141 ZNF221 ZNF438 ZNF609 ZNF69 ZNF717 ZNF81 ZNF853 ZRANB3 ZSWIM5 ZSWIM6

Set: GSE215461 0 V 1 TOPOTECAN HUMAN
Study: GSE215461
